# CPC007 PC3 24H-ncgc00183255-01-10.0

Organism: Homo sapiens
Source: Enrichr library LINCS L1000 Chem Pert
Set type: genes differentially expressed after treatment with a drug or compound
Resource: https://clue.io/

Up-regulated or higher (31):
FASTKD5 NCR3 GPR65 IDUA CACNG5 ABCA5 CORO1A MTMR7 EPHX2 UMPS LST1 NRG1 ZNF93 CASP1 MT1G IL21R APOA1 MAP2K2 NBR1 DRAM1 ANXA11 RPN1 SLC25A13 PDE4DIP EMC7
ZRSR2 ZNHIT1 ANKRA2 AOX1 MEIS3P1 ARID1A

Down-regulated or lower (52):
ANKRD12, IMPDH1, CLDN11, TRIM2, HNRNPL, RUVBL1, STK17A, ADSL, CALCRL, CACNB2, BNC2, CDC14B, CEP97, DHX9, RPAP1, SHC1, NOC2L, MYL9, SYPL1, DUSP3, CASKIN2, NR0B2, ZNF451, PIN1, DNAH17,
CDKN1A, LSR, ESR1, GFPT1, CYSLTR2, IQGAP1, CD81, CES3, DGCR6L, ZWINT, MAGOHB, NRCAM, ZNF586, NAV2, TM9SF3, MAPKAPK2, ADCY9, FERMT2, NR0B1, CD58, CD24, EP300, CLN3, ACOT9, DMPK,
TRPM3, GYS1
